Organism: Homo sapiens
Source: Harmonizome dataset Carcinogenome Chemical Perturbation Carcinogenicity Signatures
Set type: small molecule perturbation
Association: gene-small molecule perturbation associations by differential expression of gene following small molecule perturbation
Measurement: gene expression by L1000 assay

Increased expression (32):
FKBP14, ADO, KIF5C, TXNL4B, ACLY, LOC122526780, MICALL1, PPP1R13B, GPER1, FGFR4, TBC1D31, NUCB2, ACAA1, TBX2, TBPL1, INTS6, DNAJB14, DCUN1D4, GPHRA, TMEM51, DMXL1, SMTN, SNCA, RECQL, HBA1,
KLK11, CIC, MRM2, PRR16, FLNA, TRAPPC11, FIP1L1

Decreased expression (30):
RPIA, CIAPIN1, CAB39, CD81, CANT1, KDM3A, TMEM9B, CHORDC1, GPA33, OTC, CDKL2, TPGS2, NFKBIA, TFCP2L1, FAM222B, ITPA, CXCL14, MARCHF3, OR7A5, SIGLEC5, PSMB7, WNT2, GREB1L, CCNK, TTPA,
ACSL6, CDX1, PEAK1, TCEAL4, MAFG

Set: CRCGN017_MCF10A.TP53.M_24H:H01
n-nitrosopiperidine 100.46 um perturbation at 24 h in MCF10A.TP53.M (Carcinogenome)
